Organism: Homo sapiens
Source: Harmonizome dataset CMAP Signatures of Differentially Expressed Genes for Small Molecules
Set type: small molecule perturbation
Association: gene-small molecule associations by differential expression of gene following small molecule perturbation
Measurement: gene expression by microarray

Increased expression (99):
- SLCO3A1 (solute carrier organic anion transporter family member 3A1)
- CNOT9 (CCR4-NOT transcription complex subunit 9)
- SLN (sarcolipin)
- VPS45 (vacuolar protein sorting 45 homolog)
- UGT2B17 (UDP glucuronosyltransferase family 2 member B17)
- SLC1A4 (solute carrier family 1 member 4)
- NIN (ninein)
- MAFF (MAF bZIP transcription factor F)
- CDY1 (chromodomain Y-linked 1)
- CHRNE (cholinergic receptor nicotinic epsilon subunit)
- FAM66D (family with sequence similarity 66 member D)
- MAOA (monoamine oxidase A)
- ADRA1A (adrenoceptor alpha 1A)
- ARR3 (arrestin 3)
- CCL2 (C-C motif chemokine ligand 2)
- TCP11L1 (t-complex 11 like 1)
- HFE (homeostatic iron regulator)
- WNT1 (Wnt family member 1)
- CDH6 (cadherin 6)
- SYNE1 (spectrin repeat containing nuclear envelope protein 1)
- GAD1 (glutamate decarboxylase 1)
- CEACAM1 (CEA cell adhesion molecule 1)
- APAF1 (apoptotic peptidase activating factor 1)
- LRRN3 (leucine rich repeat neuronal 3)
- ADAM11 (ADAM metallopeptidase domain 11)
- ADAM5 (ADAM metallopeptidase domain 5 (pseudogene))
- CD58 (CD58 molecule)
- ZPBP (zona pellucida binding protein)
- ACADS (acyl-CoA dehydrogenase short chain)
- NDST1 (N-deacetylase and N-sulfotransferase 1)
- FAIM2 (Fas apoptotic inhibitory molecule 2)
- GRIN1 (glutamate ionotropic receptor NMDA type subunit 1)
- LOXL2 (lysyl oxidase like 2)
- NPY2R (neuropeptide Y receptor Y2)
- SLCO4C1 (solute carrier organic anion transporter family member 4C1)
- GRIK1 (glutamate ionotropic receptor kainate type subunit 1)
- RUNX1 (RUNX family transcription factor 1)
- SYCE1L (synaptonemal complex central element protein 1 like)
- CASP10 (caspase 10)
- CTNS (cystinosin, lysosomal cystine transporter)
- SMR3A (submaxillary gland androgen regulated protein 3A)
- COL1A1 (collagen type I alpha 1 chain)
- TTBK2 (tau tubulin kinase 2)
- PTGER3 (prostaglandin E receptor 3)
- UTS2 (urotensin 2)
- MAGEC3 (MAGE family member C3)
- DCC (DCC netrin 1 receptor)
- STRA6 (signaling receptor and transporter of retinol STRA6)
- DDO (D-aspartate oxidase)
- PTX3 (pentraxin 3)
- DNAJC4 (DnaJ heat shock protein family (Hsp40) member C4)
- TUBB2B (tubulin beta 2B class IIb)
- TECTA (tectorin alpha)
- HLA-DRB6 (major histocompatibility complex, class II, DR beta 6 (pseudogene))
- TEF (TEF transcription factor, PAR bZIP family member)
- EXOSC2 (exosome component 2)
- ASCL1 (achaete-scute family bHLH transcription factor 1)
- HNRNPH1 (heterogeneous nuclear ribonucleoprotein H1)
- MCTP1 (multiple C2 and transmembrane domain containing 1)
- TEX13B (testis expressed 13B)
- TBL2 (transducin beta like 2)
- PCDHGB6 (protocadherin gamma subfamily B, 6)
- DLX4 (distal-less homeobox 4)
- SLC12A4 (solute carrier family 12 member 4)
- KCNJ5 (potassium inwardly rectifying channel subfamily J member 5)
- CHRNA3 (cholinergic receptor nicotinic alpha 3 subunit)
- IL18R1 (interleukin 18 receptor 1)
- NRN1 (neuritin 1)
- GUCY1A1 (guanylate cyclase 1 soluble subunit alpha 1)
- EFHC2 (EF-hand domain containing 2)
- FGFR1 (fibroblast growth factor receptor 1)
- APOE (apolipoprotein E)
- B3GALT4 (beta-1,3-galactosyltransferase 4)
- LDLR (low density lipoprotein receptor)
- COL5A2 (collagen type V alpha 2 chain)
- EDA (ectodysplasin A)
- SLC6A20 (solute carrier family 6 member 20)
- HS3ST2 (heparan sulfate-glucosamine 3-sulfotransferase 2)
- GSK3A (glycogen synthase kinase 3 alpha)
- SLC24A1 (solute carrier family 24 member 1)
- SLC14A2 (solute carrier family 14 member 2)
- PCBP3 (poly(rC) binding protein 3)
- CACNA1I (calcium voltage-gated channel subunit alpha1 I)
- NRXN3 (neurexin 3)
- ITGB7 (integrin subunit beta 7)
- SYN2 (synapsin II)
- PIP5K1B (phosphatidylinositol-4-phosphate 5-kinase type 1 beta)
- KIAA1654
- CARTPT (CART prepropeptide)
- MTMR8 (myotubularin related protein 8)
- P2RX7 (purinergic receptor P2X 7)
- GABRA5 (gamma-aminobutyric acid type A receptor subunit alpha5)
- CCL27 (C-C motif chemokine ligand 27)
- CST1 (cystatin SN)
- PLAG1 (PLAG1 zinc finger)
- CNTNAP2 (contactin associated protein 2)
- C19orf73 (chromosome 19 open reading frame 73)
- FSCN3 (fascin actin-bundling protein 3)
- SMG6 (SMG6 nonsense mediated mRNA decay factor)

Decreased expression (97):
UBQLN4, SHPK, GABPA, OGDH, PGR, R3HCC1L, NOCT, DGAT1, TMEM39B, TUBGCP5, ZNF286A, VWA1, VEZT, PIGN, COQ6, CEP85, ZNF248, TREM1, NECAP2, CNKSR1, IDI2-AS1, NFE2L3, PTPRE, ZNF516, DRC9,
RASSF8, DEAF1, SYBU, STARD5, LSM14B, FAM169A, CISH, ALS2CL, CNGB3, CENPC, IKZF5, MRM1, CRABP1, C8ORF60, VAV1, CHKB, RNPEPL1, ZSCAN31, ZNF574, STIM1, RNF19A, SEMA4D, ALG12, BTF3P12, INO80D,
ADCY7, TRMT2A, RNF2, MTHFD2L, SMPD2, CLIP4, DDX31, HOXC10, EXOC6B, MAP3K6, VPS50, GPRC5C, MAP1S, ZDHHC14, CFAP44, MAP3K14, CHST11, ZNF350, LOC202181, CCDC170, LRRC61, CAMTA1, MDM4, STX5, LZTR1,
TASL, FAM186A, ZFP30, S100A2, PDK4, NR1D2, LRRC37A3, PHC1, SLC12A9, HOXA4, ZNF141, FGD6, ASPSCR1, PLEKHO1, ERMAP, ZNF573, MSMB, RHOBTB1, RAB3D, B4GALT2, KIAA0894, TUBA3D

Set: domperidone-5701
